Organism: Homo sapiens
Source: Enrichr library Sciplex Drug Perturbation Signatures 2025
Set type: genes differentially expressed after treatment with a drug or compound
Resource: https://jaspar.elixir.no/

Up-regulated or higher (500):
VCAN, TRPC4AP, EVA1C, ZHX2, GBE1, ATP1B1, SEC24D, NUMB, RAP1GAP2, TRAM1, CPSF2, SLC23A1, PCNX4, CAPN7, LRRFIP1, TMOD3, DSCAM, GNAS, MYH9, ITGB5, RSPO3, PLS3, TMTC2, PON2, FAM107B,
IL18, RAI1, DPY19L1, EPN2, SCFD1, TTC28, ARHGAP12, ASPSCR1, CNNM2, TRAF3, RPRD2, CYFIP1, RAB22A, STT3B, AGR2, TMEM156, GOSR1, PRPF40A, BMPR1B, MCFD2, EIF3E, AHI1, ZNF518A, ZNRF1, YEATS2,
CYP20A1, GALNT15, DIAPH2, ZNF292, TC2N, GCN1, ARID1B, BTAF1, PTBP3, SUCLG2, ATXN7, CNST, PDK4, BLTP3B, MUC5AC, WIPI1, VWA8, ZNF207, RALA, ANXA4, NPLOC4, ZNF33A, ETNK1, LYN, ABTB2,
PAK4, GRN, PBX1, ATXN1, CMPK1, RRBP1, PHLPP1, CAMKK2, BAIAP2L1, KANSL1, TUT4, HIBADH, PLD5, PSD3, DELE1, USP22, ARFGEF3, RAPGEF1, DSPP, P3H2, PTGES3, ZNF346, MTUS1, UBE2G1, KRTAP11-1,
ARSD, RAB27B, GCLC, YWHAZ, IFT81, ZDHHC13, KIFC3, SEC23IP, NFAT5, VPS54, RALGPS2, USPL1, HERC2, SBF2, OPA3, CDKAL1, ACOT9, PPP2R5C, ANXA13, PDXDC1, PTPRM, AGAP1, ZNRF3, HACD1, NINL,
SFXN5, NCOA3, PLPP3, ARF4, TRA2A, ARMH3, AKAP9, NEMF, DHX29, C1RL, LGR4, WSB1, ZNF592, HSP90B1, PIGU, TM7SF3, IGSF3, RBM33, NPAS2, SYT17, HSCB, LRBA, ZFP64, CSTPP1, BICC1,
MYO1D, KYNU, SKIL, CSNK1D, RBFOX3, RPN1, SLC12A2, IRS2, RPL28, BRAF, SLC4A7, ARHGAP26, PAIP2, YAP1, ERCC3, ARID2, UNC13A, FER, TANC2, MECP2, RPL34, GOLGB1, PTGR1, FGA, UBAP2L,
ITFG2, HGSNAT, BHLHE40, NCEH1, YTHDF2, DCBLD2, GFPT1, ZC3H13, BCAS3, CYB5B, HDGFL3, PGK1, MAML3, CDK12, NECTIN2, PLA2G4A, KIAA0232, RASAL2, DCTN4, UBP1, PRKCI, UTRN, FAM20B, ST6GAL2, NIBAN2,
WAPL, GSK3B, EIF3M, CEMIP, TOP2B, MAP4K4, STK24, JAK1, ALG13, ANO6, KLF5, DSCAML1, AGFG1, CTBP2, RALGAPA1, BMERB1, IL1R1, IGFBP3, MED13, ACYP2, ANKMY1, EHBP1, KLHL5, SENP5, PMEPA1,
MYO9B, FBXO36, CA12, PDIA6, GEN1, EFNA5, KCNJ14, TRPM7, INPP4B, PER2, WDFY2, TMC5, PAPPA, KIF13B, CRIM1, NHS, NAA15, PIKFYVE, TBL1XR1, RNF10, FER1L6, MSRB3, DCAF10, UBTD2, ABLIM1,
GAREM1, STK39, FCGBP, NOL3, TBC1D2B, FNDC3A, USP53, CUL5, ESYT2, FAM168B, FSTL4, CFH, SPAG9, UACA, RO60, PEBP1, BPTF, CABLES1, MCM3AP, DAPK1, ZNF644, EIF2AK3, DNM1L, TFPI, PHACTR2,
THSD4, ARFGEF1, TAF4, CP, DENND4A, PTPRK, NDUFS4, RPL13A, EML4, GTF3C1, SETD3, LRP8, MAP3K2, OSMR, MKLN1, FILIP1, EGLN1, POU2F1, SCAF11, TP53, GORASP2, TRRAP, ERLEC1, UNC13B, COPB1,
LANCL2, INTS4, STXBP5, ZNF652, LPGAT1, BCR, PTGES2, GTF2I, EDARADD, HM13, ZBTB20, DYRK1A, PDE7B, DGKD, RHPN2, PARVA, FBXO11, ZSWIM5, NDUFS1, SEC31A, PTGS2, EEF2K, RUSC2, HUWE1, AKAP12,
SRPK2, ATRN, RIN2, SLC45A4, GRAMD1A, SMYD3, ILKAP, SPPL3, RNF38, HIBCH, BCL11B, RBM23, TBC1D9, EIF2AK1, CNKSR2, ATP2A2, USP21, SIK3, TCF7L2, SMAD2, RHOBTB1, ELF2, CRTC3, NUP35, HOMER2,
GTF2IRD2B, PDE7A, PLEKHA8, EBF1, AUTS2, LCOR, PLD3, CREB1, AKT3, ENAH, SCGB2B2, PRKCA, SRSF4, NCOA6, TTLL6, PLAUR, BICRAL, CACNA1D, PIN4, PDE1C, EXOC6, PICALM, BMP6, TNRC6A, MRC2,
USP48, ZDHHC20, FOSB, ZZZ3, TGFBR1, ATP2B1, CAMK1D, SHANK2, BTBD9, MUC5B, FN1, UBE2N, BAG1, NRP2, TCF12, TSPAN14, EPS8, TASOR2, BAZ2B, CUL3, TMEM39A, BMP4, LIMCH1, PRKCSH, EPC1,
SVIL, AKAP13, ARSL, GOLGA2, RARRES1, RABEP1, TMEM87A, NTRK3, ATP9A, LDLRAD4, RERE, CDH17, PROS1, CEP350, GNB1, RNF145, TMEM161B, ZBTB38, VSIG10, IL17RA, RBM39, FAM114A1, ANKRD27, SMUG1, REEP3,
SMARCA1, PIGL, HIP1, DHX34, MTA3, TRIM24, MTCL1, GPCPD1, NDEL1, TGFBI, NRG1, TMEM263, RCAN3, ATIC, SPINT2, SLC35F5, RPL18A, CCND3, DUSP16, FAM13A, PIP5K1A, SMOX, SOX4, C1D, CSNK2A2,
ACBD6, KIAA1217, METTL16, ZFHX3, GARNL3, INO80, DNMT3A, SLC22A3, EIF2AK2, SRSF11, P4HA1, CEP112, NR4A1, PRKN, EDN1, MORF4L2, SMURF1, NLN, SCARB1, SETD7, PLEKHH2, NUFIP2, ANXA7, CCNYL1, ITCH,
RIMKLB, LRP10, PRAG1, LARP1, ZNF638, ABCA1, YWHAE, SLC16A3, GCC2, MCU, CUX1, PABPC1, TBC1D8, TET3, VPS8, ARIH1, RPL15, SAMD4A, PLCB1, MYADM, ARHGEF28, YLPM1, PAFAH1B1, EIPR1, HIVEP2

Down-regulated or lower (500):
AARS1, ABCC2, ABCC3, ABHD12, ACACA, ACAP2, ACTG1, ACTN1, ACTN4, ADCY8, AEBP2, AFF1, AHCYL1, AHNAK, AHNAK2, AKAP10, AKR1B10, AKR1C1, AKR1C2, AKR1C3, ALDH1A1, ALDH3A1, ALG5, ANKRD11, ANKRD33B,
ANKS3, ANP32B, ANXA1, ANXA2, AOPEP, AP2S1, APBB2, APP, APPL2, APRT, ARHGAP1, ARHGAP11B, ARHGAP18, ARHGAP29, ARRB1, ASAP1, ASCC1, ASPH, ASPM, ATE1, ATP1A4, ATP5F1B, ATP8B1, ATXN7L1, AVL9,
B4GALT5, BICD1, BIRC6, BLVRB, BMPR2, BMS1, BRCA1, BRCA2, BRI3BP, BRIP1, BSG, BTRC, BUB1, C2CD3, CAMKMT, CANX, CAP1, CAPN2, CAPNS1, CARD8, CARMIL1, CAVIN1, CBFB, CBL, CBX5,
CCDC88A, CCND1, CCNT1, CCSER2, CCT3, CD151, CDC42SE2, CDK17, CEACAM6, CELF1, CELSR1, CENPF, CENPI, CENPP, CEP128, CEP192, CEP290, CHD9, CKAP4, CLSTN1, CLTC, CLU, CNTN1, CORO1B, COX15,
COX4I1, COX8A, CPNE8, CPSF3, CREBBP, CRK, CTNNA1, CTPS2, CTSB, CUEDC1, CXXC1, CYP24A1, CYSTM1, DCAF7, DCAKD, DDX42, DDX50, DDX56, DENND1A, DHDDS, DHTKD1, DIAPH3, DLG1, DLG5, DMXL2,
DNA2, DNAJA1, DOCK1, DST, DTL, DTNB, DUSP4, DUSP5, ECT2, EEA1, EHMT1, EIF4G2, EIF4G3, EIF5, ELF3, ELF4, ELOB, ELOF1, ENO1, EPB41L1, EPHX1, EPRS1, EREG, ERRFI1, ETS2,
EXO1, EXOC4, EXOC5, EZR, FADS2, FAF1, FAM135A, FAM168A, FANCI, FDPS, FLNA, FLNB, FMNL2, FOXK1, FOXM1, FRAS1, FRK, FTL, FTO, FZR1, GALNT2, GAPDH, GCLM, GCNT2, GDI2,
GLDC, GLIS3, GMDS, GOLM1, GPATCH8, GPBP1, GPC6, GPHN, GPRC5A, GPS2, GPX2, GRAMD1B, GRB2, GSTCD, GSTP1, GTF2IRD1, H1-3, H2AC6, HACD2, HADHA, HECTD4, HELLS, HERC4, HIF1A, HNRNPA2B1,
HNRNPUL1, HSF1, HSP90AA1, HSP90AB1, HSPD1, HSPG2, IL13RA1, IMMP2L, INTS7, ITGB1, JAG1, JMJD1C, KANTR, KDELR1, KHSRP, KIAA0319, KIAA0753, KIF14, KIF18A, KIF18B, KIF4A, KLF3, KLHDC4, KMT2A, KNTC1,
KPNB1, KRT18, KRT7, KRT8, KRT81, KTN1, LAPTM4B, LBR, LDAH, LDHB, LIMD1, LIMS1, LMNA, LMNB1, LPCAT3, LPP, LRIF1, LRP1B, LRP6, LRRK1, LURAP1L, MAD1L1, MAP3K14, MAP3K9, MBD4,
MBD5, MCM10, MDM2, MED27, MEGF9, MEIS2, MGST1, MICU1, MINK1, MKI67, MORC4, MPG, MPHOSPH9, MPZ, MRTFA, MRTFB, MTREX, MUSK, MYO10, MYO5C, MYOF, N4BP2L2, NBEA, NCAPD2, NCOA7,
NDUFS8, NEBL, NEDD4, NEDD4L, NEDD8, NEIL3, NEO1, NF1, NFIA, NKAIN3, NPEPPS, NQO1, NR5A2, NR6A1, NRCAM, NRDC, NSD2, NTN4, NUCKS1, NUP107, NUP153, NUP205, NUP98, OSGIN2, OST4,
P3H4, P4HB, PARD3, PARN, PCCA, PCDH9, PCLO, PCYOX1, PDE10A, PDE3A, PDE4B, PDLIM5, PDS5A, PGAP2, PHACTR4, PHF14, PHGDH, PHIP, PIK3C2A, PIP4K2A, PKM, PLCD3, PLCE1, PLCH1, PLEC,
PLEKHA1, PLEKHA6, PLOD1, PLOD2, PLPP1, POFUT3, POLA1, POLE2, POLK, POLR2L, POM121C, POTEF, PPM1D, PPP1R9A, PPP6R3, PRDX1, PRKAG1, PRKAR2A, PRKD2, PRKDC, PRPF38B, PRRC2B, PRRC2C, PSMB7, PSMC4,
PSME4, PTBP1, PTMS, PTPN1, PUM1, QKI, QSER1, R3HDM1, RAB10, RAB5A, RAD51B, RAN, RARB, RASSF3, RBL1, RBMX, RBPMS, RDH10, RDH11, RFX7, RIOK3, RNF213, ROBO1, ROCK2, RPL23A,
RPL29, RPL31, RPL35, RPL37A, RPL6, RPLP1, RPS13, RPS19, RPS5, RPSA, RSL24D1, RTN3, RTTN, S100A10, S100A4, S100A6, SAE1, SCAI, SCD, SDC1, SEC11A, SENP6, SET, SETD5, SFI1,
SIN3A, SIPA1L3, SKAP2, SLC25A13, SLC25A2, SLC27A2, SLC2A6, SLC35B4, SLC35F3, SLC38A1, SLC38A9, SLC3A2, SLC47A1, SLC7A11, SLC7A5, SMC4, SNF8, SNRPB, SNX14, SNX4, SOS1, SPIDR, SPPL2A, SPTBN1, SQSTM1,
SREBF2, SRGAP2, SSH2, SSR3, ST3GAL2, STAT3, STIL, STK32B, STK38, STMP1, STX8, SUMO2, SYBU, SYT1, TACC1, TAF15, TAF3, TAGLN2, TALDO1, TANC1, TAPBP, TARS1, TASOR, TCERG1, TEAD1,
TENT2, TFCP2, TGOLN2, TLK1, TMCC1, TMEM117, TMEM120B, TMPO, TNFRSF10A, TNRC6B, TOP2A, TPI1, TPM3, TPM4, TPR, TPX2, TRIM37, TRUB2, TUBA1B, TUBB, TUBB4B, TUBD1, TUBGCP5, TXNRD1, U2SURP,
UBE2M, UBE2R2, UBL4A, UBN1, UGDH, UIMC1, UNK, USP9X, UTP20, VARS1, VIM, VMP1, VPS13A, VPS53, WDHD1, WDR59, WWOX, WWTR1, XPO1, YWHAG, ZBTB7A, ZFR, ZKSCAN1, ZMYND8, ZNF618

Gene list: A549 G007-LK 1ΜM 72H
